Organism: Mus musculus
Source: Enrichr library RummaGEO DrugPerturbations 2025
Set type: genes differentially expressed after treatment with a drug or compound
Resource: https://rummageo.com/

Up-regulated or higher (947):
Dnajc13, Trappc13, Shld3, Mdfic2, Vma12, Med28, Lmx1a, Atp6v0e, Ankfy1, Cd74, Nploc4, Asb2, Slc39a6, Chpf, Helz2, Rras2, Bysl, Nts, Zcchc10, Tank, Cp, S100a8, Ccdc86, Tnip1, Btbd10,
Pip5k1b, Litaf, Dnah5, Castor2, Tasor2, Ccnb1, Skil, Casp8, Camk1g, Csf1, Rpn1, Rab6a, Rnf14, Cflar, Nppb, Ttn, Hspa4, Foxa1, Cdh5, Cacna1i, Mlxipl, Ythdc2, Ccl20, Vwce, ZNF597,
Kpna2, Mapk6, Them6, Ccdc117, Mlf1, Ercc8, Kif24, Tm4sf1, Ndufb1, Hsd11b1, Usp24, Nol9, Ikbke, Icmt, Pde12, Tfcp2l1, Traip, Baz1a, Cacul1, Ifngr2, Castor1, Barx2, Ttc39c, Atg16l1, Cfap184,
Dgat2, Plk2, Adamts8, Lipa, Tent5a, Mmp13, Timm29, Fas, Sod2, Prkx, Mettl16, SGO2, Alpl, Tbc1d2b, Srprb, Sec13, Idh3a, Macir, Hmgxb3, Cinp, Cyp1a1, Sdad1, Ccnd2, Btg4, Trim25,
Lpcat1, Mrpl47, Ifi35, Med19, Clcn5, Spib, Mphosph10, Pinx1, Stat2, Ywhab, Pno1, Il6, Atp6v1e1, Dtx3l, Ero1b, Tnfsf15, Znhit3, Steap1, Fxyd2, Cyfip2, Areg, B2m, Bcl3, Pigr, Plekha3,
Unc45b, Septin4, Enoph1, Bst1, Asb8, Nufip1, Nol8, Mmp24, Gcnt1, Fbxo33, Map2, Hsp90aa1, Clic4, Myo10, Muc20, Topbp1, Col9a3, Afap1l1, Secisbp2l, Syt16, Helq, Neil2, Celf4, Aim2, Muc1,
Gpr137b, Tmem129, Stxbp3, Zc3h12a, Ifnar2, Abcf2, Atp6v0b, Rcan1, Zswim1, Dnaja4, Dusp3, Ly6d, Ptpn13, Psme1, Slc15a2, Rassf10, Rtn4r, Limk1, Dnajb5, Ifih1, Hipk2, Esd, Nus1, Wars1, Aen,
Asf1b, Cpeb4, Ltv1, Bbln, Herc6, Neurl3, Bcl2l15, Naa25, Sephs2, Cnep1r1, Ddit4l, Aldh3a1, Tnfaip1, Rtp4, Ralb, Sh3bp2, IFI27L2, Irf9, Slc20a1, Megf10, Ddx20, Sec23ip, Psmb8, Caap1, Ndel1,
Nr4a3, Chst2, Slc25a25, Reep6, Afp, Ifrd1, Actr1a, Pnp, Oxr1, Ltf, Spty2d1, Gtse1, Necap1, Ppp2r2a, Pdia3, Tmed10, Tma7, Tnfrsf9, Lrig1, Foxn2, Ido1, Mtfr1l, Prelid3b, Ubn1, Isg15,
Elk1, Nadk, Usp12, Procr, Ctsd, Irs1, Chd1, Bcl2l13, Gdap2, Tlr2, Acad11, Slc35b1, Steap4, Cdk8, Coprs, Cldn1, Actr2, Snrpa1, Nrg1, Stx11, Spsb1, Tm9sf4, Ptgds, Csf2, Tprg1l,
Psmd8, Ciapin1, Mrpl22, C2cd2l, C1s1, Nmd3, Calm1, Nfkbiz, Lgals3bp, Ptp4a2, Angptl4, Xirp1, Dtwd1, CYP4F22, Pakap, Ufsp1, Tlr3, Ltb, Ccna2, Stambpl1, Timm17a, Rnd3, Filip1l, Marcksl1, Tuba1a,
Ntn1, Gdpd5, Pigk, Slc45a3, Hdc, Usp42, Plin2, Cxcl9, Slc39a4, Rad51, Stra6, Phospho2, Cbfa2t3, Clock, Axdnd1, Igfbp7, Tbrg1, Rad54b, Atp13a4, Cox18, Atg2b, Hspb8, Susd6, Otub2, Ccdc116,
Lamp1, Atp6v1h, Eif2ak2, Cyp26b1, Tmem126a, Plekhs1, Sptb, Nt5e, Cipc, Dcun1d5, Grid1, Slc2a6, Ndrg4, Kctd20, Il33, 4833439L19Rik, Endod1, Ppif, Fam167a, Chuk, Rsad2, Etv3, Gla, Icam1, Dph2,
Dhx29, Atp6v1b2, Ttpal, Lgals9, Shisa5, Gfm1, Pxdn, Tapbp, Arg2, Pip4k2c, Pik3r3, Frk, Spata13, Pak3, Atp6v0a2, Parm1, Morc3, Senp3, Spata2, Kif3b, Sptlc2, Dusp8, Psma4, Cdc25a, Pglyrp1,
Wnt5a, Ipo5, Tgfbrap1, Sir2l1, Polb, Cmpk2, Cdkl1, Thbs3, Zbtb18, Rab5a, Ppp2ca, Rp1l1, Ywhah, Postn, Trak2, Chit1, Stmn4, Smndc1, Cdh20, Ston2, Vcam1, Gucy2d, Fyn, Nlrc5, Ehf,
Slpi, Slc22a23, Gtf2h1, Zdhhc23, Rfk, Prag1, Tmem147, Cacna1s, Smg7, Oas3, Kat2b, Gypc, Dbr1, Heatr1, Foxk2, Adap1, Ly6e, Rab32, Esco1, Ddx21, Yrdc, Cycs, Plk3, Syvn1, Nubp2,
Ankib1, Atp2a2, Abtb2, Parp10, Nfkbia, Rab7, Ogdh, Pdxp, Parp12, Pmp22, Asb1, Ttc9, Atp6v0e2, Hivep2, Arih2, Slc25a44, Manf, H2ac1, Erap1, Il13ra1, Uap1, Tigar, Gas7, Clcn7, Dennd2b,
Mcm10, Ppp1r2, Atp6ap1, Yipf5, P2rx7, Clptm1l, Mcub, Il24, Csrnp1, Slc16a2, Urb2, Dpep1, Fbxo48, Gpr87, Tnf, Nceh1, Foxn1, Psme3, Cldn23, Ssu72, Rtn4ip1, Slc25a22, Cdcp1, Kpna4, Serp1,
Lin9, Tnfsf10, Btg3, Nufip2, Ifi44l, Enpp4, Ficd, Zdhhc3, Blnk, Hsp90b1, P3h2, Sema3c, Selenos, Tdrd7, Cited4, Foxred1, Tpgs2, Orc1, Plac8, Slc11a2, Grhl1, Plekhb2, Tmem183a, Arf4, Usp54,
Xaf1, Mreg, Vegfc, Tmem248, Alg3, Tmem176b, Ctsw, Krt17, Ppp2r1b, Cpeb2, Cdr2, Cx3cl1, Senp2, Ndufaf4, Rragc, Cep43, Gtf2f2, Sdf2l1, Nup42, Chchd2, Upk2, Irf5, Psmd1, Dnttip2, Krt80,
Cxcl16, Pik3cb, Nbl1, Myom2, Arel1, Trim26, Igf2bp1, Nr2e1, Bak1, Grip2, Lcp1, Atp6v1d, Lcn2, Rgs5, Nphs2, Tagln2, Aftph, Orai1, Adamts4, Chi3l1, Tor3a, Gemin5, Ccne1, Rnf11, Akt3,
Epn2, Smcr8, Fen1, Slc10a6, Akirin1, Afg2b, Szrd1, Ubap1, Dclre1c, Anks1b, Plat, Cd274, Tmem150a, Ncf4, Denr, Rmdn3, Naa60, Cdipt, Csf3, Rgs16, Psmc4, Galnt3, Tmem109, Mlxip, Ppp1r12b,
Cmtr1, Cables2, Adamts1, Rngtt, Ipo13, Il18rap, Plac1, Ankrd23, Scyl3, Tatdn2, Sync, Cpsf2, Fam171b, Spryd7, Cyyr1, CYP21A2, Kif20b, Atm, Atg4a, Sec23b, Xdh, Pnpt1, Mmp9, Rrn3, Rnf4,
Snap29, Bcl9, Nop2, Slc31a2, Ctps1, Cd14, Lig4, Ncbp1, Dnd1, Tmem50b, Ascc3, Pax5, Muc4, Iqcn, Pip5k1a, Fap, Mybph, Fxyd1, Dgke, Adam22, Psmb3, Get3, Tpm4, Ccn2, Stk38l,
L3mbtl2, Hyou1, Prkar2a, Tnfrsf21, Crip2, Rbm38, Agfg1, Fndc7, Abhd17b, Gen1, Ccl5, Dusp1, Crybg3, Prickle1, Uggt1, P2rx1, Flt1, Colgalt2, Il15ra, Mis18a, Stat1, Serpine2, Parp11, Tubb6, Nrbf2,
Pfkfb3, Tex30, Scarb2, Cd40, Npc1, Ptp4a3, Casp8ap2, Steap3, Fbxo39, Psme2, Eps8l3, Mars2, Bdp1, Zc3hav1, Slco4a1, Hmox1, Itga5, Rnd1, Slc25a33, Atp10a, Tmem165, Fam107a, Ccl2, Trappc10, Slc31a1,
Casp7, Tppp, Birc2, Nos2, Ctsb, Eif6, Dhx58, Tent5b, Tlcd4, Gca, Bnip2, Trp53inp1, Mrs2, Wdr75, Bcl10, Samd9l, Son, Dgkh, Pdhx, Ppp2r5b, Prpf4, Bmp2k, Hycc1, Tgfbr2, Sbsn,
Spats2l, Mthfs, Nod2, Als2, Myd88, Cry1, Ckap2l, Txnrd1, Atp1b3, Gpn2, Ripk2, Calr, Apobec1, Trim21, Metap1, Tspan13, Ddah1, Tpbg, Eaf1, Gnb4, Ak6, Atf3, Ube2l6, Smg8, Map3k3,
Opa3, Ifit2, Neurl1b, Acod1, Col8a1, Cdc42se1, Plaur, Usp39, Tmem72, Dnase1l3, Atp6v0c, Dnajb11, Ddx24, Znfx1, Agfg2, Haspin, Bid, Pik3ap1, Qrsl1, Syngr3, Zfp281, Adora1, Edem3, Plekhh1, Zcchc2,
Ssr2, Ano4, Prdx5, Slc35f6, Cdca8, Fos, B4galt5, Ormdl3, Acox2, Uso1, Ceacam16, Col5a3, Gch1, Vps37a, Lipg, Ythdf1, Utp18, Plekho1, Rab15, Naa20, Eif1ad, Creg1, Pttg1, Map3k7, Golt1b,
Wnt10a, Niban1, Samhd1, Myo1d, Wdr7, Rbm43, Ppa1, Fanca, Cd276, Parp9, Tmem119, Il6st, Zeb2, Dnaja1, Slc40a1, Atp11a, Setd7, Cops8, Znrf1, Sc5d, Sf3b4, Uchl3, Sf3b3, Lyset, Msn,
Gxylt1, Polr2g, Ccn3, Cd101, Muc16, Gclm, Rel, Mlana, Usp18, Pgs1, Hspa5, B4galt4, Hp, Prss12, Psmb2, Inip, Fosb, Cab39, Lrrc59, Ppm1l, Pim2, Irf7, Hspa4l, Gtf3c4, Krt16,
Gtf2e1, Tmprss6, Lactb, Tmem120a, Ccnd3, Ccdc25, Bpgm, Topors, Tuba1c, Mfsd2a, Ptafr, Tmed8, Senp5, Ptgs2, Pla1a, Rab31, Cfb, TSSK1B, Rexo2, Zfp36, P2ry6, Rigi, Mtf1, Parp14, Cgas,
Mis12, Samd4, Mybl1, Sik2, G3bp2, Nip7, Bst2, Lrp11, Arhgdib, Jagn1, Srm, Dock11, Dbf4, Samd4b, B4galt3, Cacybp, Parg, Cemip2, Derl1, Arhgap26, Aoc2, Taf4b, Lif, Psma3, Edn1,
Abcb5, Kcnu1, Clba1, Arhgef3, Adar, Gpnmb, Peli1, Cebpd, Rnf213, Il1a, Lratd2, Cdh17, Tor1aip1, Ppm1f, Gdnf, Batf2, Limch1, Rab21, Wnt11, Dnase2b, Syne1, Ostm1, Urb1, Bcl6, Cstb,
Gpat4, Il11, Tmsb4x, Mx1, Kpna1, Klf4, Ddhd1, Tnfaip3, Irx2, Orc2, Tmem229b, Il2rb, Nol10, Zmynd15, Ptprj, Angpt1, Pcyt1a, Pptc7, Brd2, H1f1, Sacs, Vgll3, Smg5, Pou2f2, Ttll7,
Gabrp, Stk35, Odc1, Ptpn22, Hfe, Nqo1, Gbf1, Tor1aip2, Clec16a, Abcg2, Hcar2, Mmp10, Ccrl2, Coq10b, Ctsl, Cisd2, Alg14, Mitd1, Nrp2, Grn, Klhl11, Ykt6, Prelp, Tmem176a, Ublcp1,
Stx6, Ets2, Pitpnb, Ppp1r15a, Uchl5, Glipr2, Akr1b1, Strap, Lin54, Knop1, Wnt6, Mfap3l, Ago2, Sp100, Psma6, Uba7, Ccn1, Tgfbr3, Mast2, Kcnab1, Trp53, Acp3

Down-regulated or lower (878):
Aatk, Abcb8, Abcc3, Abcd4, Abhd14b, Abtb3, Acacb, Acadm, Acap1, Acat1, Accs, Ace, Acsbg1, Acsf2, Acsl3, Acss2, Acyp1, Adamts10, Adamts6, Adamtsl3, Adcy7, Add2, Add3, Adgrg1, Adgrg3,
Adss1, Afap1, Afap1l2, Afmid, Agbl5, Agl, Ahnak, Ak3, Akr7a5, Aldh16a1, Aldh5a1, Aldoa, Aldoc, Alkbh5, Amot, Amotl1, Angptl2, Ank, Ank3, Ankle1, Ankmy2, Ankrd13b, Ankrd37, Ano1, Ano8,
Anxa2, Ap3b1, Ap3d1, Ap4m1, Ap5b1, Apcdd1, Apod, Arhgap18, Arhgef15, Arhgef19, Arhgef25, Arhgef40, Arhgef9, Arrb1, Arrdc1, Arrdc3, Arsa, Dok1, Asap1, Asap2, Ascc1, Asl, Asph, Atp13a2, Atp1a1,
Atp6v0a1, Atp6v1b1, Atp7b, Atraid, Auh, Bag6, Bahcc1, Bckdha, Bckdk, Bcl11a, Bcl9l, Bend5, Bfar, Bhlhe40, Bhlhe41, Bicral, Bloc1s1, Bmp1, Bmp7, Bnip3, Bnip3l, Borcs8, Bpifb4, Bscl2, Bsg,
Bsn, Btbd2, C1qtnf1, Ca9, Cacng1, Cacng4, Calcoco1, Camsap3, Camta1, Card6, Cav1, Cavin3, Cblb, Cbx6, Cbx8, Ccdc136, Ccdc191, Ccdc22, Ccdc88c, Ccdc97, Ccng2, Ccni, Cd109, Cd99l2, Cdh23,
Cdk5r1, Cdkn1b, Celsr1, Chd2, Chd3, Chdh, Cisd3, Cited2, Clcn2, Cln6, Clu, Cnpy2, Cntnap1, Col16a1, Col18a1, Col4a1, Col4a5, Col7a1, Copg2, Coq8a, Coro6, Cox20, Cox7a2l, Cpe, Cpt2,
Cracr2b, Crlf1, Crocc, Crocc2, Crtc1, Crybg1, Cryl1, Csk, Ctdsp1, Scp2, Ctdsp2, Ctnna1, Ctnnal1, Ctsh, Cttn, Ctxn1, Cul7, Cyb561a3, Cyp24a1, Cyp2s1, D2hgdh, Dag1, Dagla, Dalrd3, Dars1, Dbp,
Dcaf4, Dcaf8, Dcp1b, Ddhd2, Ddit4, Ddx17, Dennd4b, Deptor, Dgka, Dgkz, Dglucy, Dhx34, Dhx57, Dlg4, Dlg5, Dap3, Dmpk, Dmtf1, Dnajc28, Dock1, Dock6, Dock9, Dpysl2, Dqx1, Dvl2,
Dync2h1, Dync2i2, Dyrk1b, Ebp, Ebpl, Echdc1, Echdc3, Echs1, Eef1a1, Eef1b2, Eef2, Eef2k, Efcab3, Efna1, Efna4, Egfl7, Egln1, Egln3, Egr3, Eid1, Eif4b, Elmo3, Elp3, Eml1, Eml3,
Eno2, Eno3, Epb41l1, Epha1, Epha4, Ephb6, Erbb2, Ercc1, Ergic1, Espn, Esrp2, Etfrf1, Evc, Exoc7, Eya1, Eya2, Fads2, Fah, Fahd1, Fam114a1, Fam120c, Fam162a, Fat1, Fau, Fbln2,
Fbxl20, Fbxo10, Fbxo31, Fermt1, Fes, Fez2, Fggy, Fhl3, Flna, Flot1, Fmn1, Fmnl3, Fn1, Fntb, Foxd2, Foxl1, Foxo4, Foxq1, Frmd4a, Fundc2, Furin, Fuz, Fzd2, Fzd6, Galnt15,
Galnt2, Gamt, Gapdh, Garin5a, Gata3, Gatd1, Gatd3a, Ggact, Ghrl, Gja1, Glb1, Glg1, Glod4, Gls2, Glud1, Gm2a, Gpc1, Gpr146, Gpr157, Grb7, Grhpr, Grin1, Gsn, Gstz1, Gtf2i,
Gys1, Gzf1, H1f0, H1f2, H1f5, H2ac25, H2ac4, H3c1, H3c13, Hacl1, Hadh, Haghl, Harbi1, Hcfc1r1, Ppox, Hdac11, Hdac7, Hemk2, Hes1, Hgsnat, Higd1a, Hip1, Hmg20a, Hnrnpa1, Hnrnpl,
Hnrnpr, Hoxa2, Hoxa3, Hoxa5, Hoxa6, Hps1, Hr, Hsd17b10, Hspa8, Hspb7, Hspg2, Htra1, Dap, Iars2, Ibsp, Idh2, Idh3g, Ids, Ift140, Ift46, Igbp1, Igdcc3, Igf1r, Igf2bp2, Igf2r,
Igfbp4, Igsf9, Il1r1, Il6ra, Impa2, Inafm1, Inf2, Inpp5e, Inpp5k, Ints7, Ipo8, Irf2bp2, Irf8, Irs2, Itga3, Itga6, Itgb4, Itpr3, Itpripl1, Ivd, Jak2, Jak3, Jmjd8, Jup, Kank3,
Kat6b, Elk3, Kctd11, Kdm3a, Kdm5b, Kdm6b, Khk, Khnyn, KIAA1217, Kif16b, Kiz, Klhl33, Klhl36, Kmt2e, Krabd3, Kremen1, Krt13, Krt15, Krt18, Krt19, Krt23, Kxd1, L3hypdh, Lama5, Lamb1,
Lamc1, Lamc2, Lbh, Lcmt1, Ldha, Ldhd, Ldlrap1, Lipe, Lman1l, Lmntd2, Lonp2, Lpar1, Lpin1, Lrrc26, Lrrc61, Lrrc75b, Lrrc8d, Lrrcc1, Lrrk1, Ltbp1, Ltbp3, Ltbp4, Lyst, Macrod1, Maged1,
Mall, Maml3, Man1c1, Man2c1, Map1b, Map3k20, Mapk3, Mapt, Masp1, Mbd6, Mbtps1, Mccc2, Mcee, Mcm7, Mcrip1, Med16, Megf6, Megf8, Meis1, Mettl26, Mettl27, Mgat3, Mgst3, Mical2, Mip,
Mix23, Mmp11, Mnd1, Mpnd, Mpst, Mrtfa, Mms19, Msh2, Msln, Mta1, Mtap, Mtcl1, Mthfd1l, Mtss1, Mxd1, Mxd4, Mxi1, Mycbp2, Myh7b, Myo1h, Nab2, Naca, Nadsyn1, Naglu, Nap1l1,
Narf, Natd1, Nav2, Ndrg1, Nedd4, Nek1, Nek8, Neurl2, Nexn, Nfatc2, Nfe2l3, Nfix, Nfxl1, Nfyb, Ngef, Ngfr, Nhej1, Nipsnap1, Nme3, Nme4, Nmnat2, Nnt, Noct, Nono, Nop53,
Nopchap1, Nos1ap, Notch3, Noxo1, Nphp3, Npm1, Npnt, Npr3, Nptx1, Nrbp2, Nrde2, Nrep, Nrm, Nrp1, Nsa2, Nudt9, Nxn, Oga, Osbpl2, Oxld1, Oxsr1, P4ha1, P4hb, Pabpc4, Pacs1,
Padi2, Padi4, Pafah1b3, Paox, Papss1, Parp16, Patj, Pbx2, Pcbp2, Pccb, Pck2, Pcmtd1, Pcmtd2, Pcolce, Pcyt1b, Pdcd4, Pde4d, Pdf, Pdha1, Pdk1, Pdk2, Peak1, Pecr, Perp, Pex11g,
Pex26, Pex6, Pfkl, Pfkm, Pfkp, Pgam1, Pgap1, Pgk1, Pgm1, Phf1, Phf14, Phyhd1, Pigq, Pink1, Pkm, Pkn3, Pkp1, Pkp2, Pla2g7, Plcb3, Plce1, Pld2, Plec, Plod2, Plp2,
Plpp2, Plppr3, Plxna3, Plxnb1, Poglut3, Pold4, Poli, Pomt1, Porcn, Ppp1r9a, Ppp3cc, Prdx2, Prelid1, Prex1, Prkar2b, Pkd2, Prkd3, Prkra, Proc, Prom2, Prrx2, Prss57, Prss8, Prxl2c, Ptch1,
Tep1, Pter, Ptges, Pgf, Ptgis, Ptk7, Ptpn6, Ptprf, Ptpru, Pwwp2b, Pxdc1, Pxmp2, Pxylp1, Tns1, Qsox1, R3hcc1, R3hdm2, Rab34, Rab3gap1, Rab7b, Rack1, Rad51d, Ramp1, Rara, Rasa4,
Rasgef1b, Rcbtb2, Rdh10, Rdh14, Rdh5, Rdm1, Reck, Rgs11, Rhbdd2, Rin1, Ripk4, RNF113A, Rnf130, Rnf167, Rnf186, Rpl10a, Rpl14, Rpl15, Rpl17, Rpl22, Rpl22l1, Rpl23, Rpl23a, Rpl3, Rpl34,
Rpl35, Rpl37a, Rpl4, Rpl6, Rpl7, Rpl7a, Rpl9, Rps11, Rps14, Rps15, Rps15a, Rps17, Rps19, Rps20, Rps21, Rps24, Rps25, Rps26, Rps27a, Rps28, Rps29, Rps3a1, Rps4x, Rps5, Rps6,
Rps6ka2, Rps8, Rps9, Rreb1, Rtn4, Runx1, S100a4, S100a6, S1pr3, Samd14, Sbk2, Sbk3, Scara3, Scara5, Scn3a, Sdc3, Sdc4, Sdf2, Sec63, Selenon, Sema3f, Sema4c, Sema4g, Sema6b, Sema6c,
Septin10, Septin6, SERHL2, Serinc2, Sertad4, Sfi1, Sfxn3, Sgip1, Sgms1, Sgsm2, Sh2b3, Sh3kbp1, Sh3tc1, Shf, Shisa2, Siae, Sigirr, Siglec15, Sirt5, Siva1, Six5, Skic2, Skida1, Slc14a1, Slc16a11,
Slc16a13, Slc25a11, Slc25a3, Slc25a45, Slc25a48, Slc27a1, Slc2a1, Slc2a9, Slc37a4, Sat2, Slc44a2, Slc4a11, Slc50a1, Slc6a6, Slc9a5, Smarca2, Smarcc2, Smtnl2, Sned1, Snrnp200, Snx21, Snx5, Sorcs2, Sorl1, Spaca6,
Sparc, Spata46, Spred3, Sptan1, Sptbn1, Sptbn2, Srbd1, Srcap, Srgap3, Sspn, Stard4, Ston1, Suclg2, Sun2, Supt3, Syne2, Syne4, Syngr1, Synj2, Syt8, Tab1, Tada1, Taf1, Tbc1d16, Tbc1d30,
Tbl1xr1, Tcea2, Tcf20, Tcf7l2, Tcim, Tcp11l2, Tead2, Tenm4, Tert, Tfap4, Tgfa, Tgif2, Thbs1, Thoc6, Thrap3, Thrsp, Thsd4, Tkfc, Tlcd1, Tle2, Tmc4, Tmem106c, Tmem143, Tmem184a, Tmem74b,
Tmtc2, Tnk1, Tns2, Togaram2, Tom1l2, Tor4a, Tpi1, Traf3ip2, Trappc12, Trappc6a, Trerf1, Trib2, Trib3, Trmt1, Trmt112, Trpm4, Trpt1, Tsc22d3, Ttc21b, Ttll10, Ttyh3, Tubgcp2, Txnip, Txnrd2, Ube2h,
Ube4b, Ubxn6, Ugdh, Ulk2, Ulk3, Ulk4, Unc5b, Upp2, Uqcrh, Use1, Usp11, Usp3, Uvssa, Vamp2, Vasn, Vezt, Vhl, Vim, Vmac, Vps26b, Vsir, Vwa1, Vwa8, Wdr19, Wdr31,
Wdr6, Wdr90, Wiz, Wnt9a, Wwp2, Xkr5, Xpa, Xylt2, Ypel1, Ypel2, Ypel4, Zbtb4, Zc3h4, Zcchc14, Zcchc24, Zer1, Zfp12, Zfp316, Zfp516, Zfp524, Zfp575, Zfp579, Zfp608, Zfp692, ZNF251,
ZNF358, ZNF395

Gene set: GSE166536 3 V 2 DOCETAXEL MOUSE
Study: GSE166536
